# Acetohexamide_NCI-H23

Organism: Homo sapiens
Source: Harmonizome dataset Tahoe Therapeutics Tahoe 100M Perturbation Atlas
Set type: drug perturbation
Association: gene-drug perturbation associations by differential expression of gene following drug perturbation
Measurement: gene expression by RNA-seq

Acetohexamide perturbation in NCI-H23 cell line (Tahoe Therapeutics)

Increased expression (100):
AKAP12 ERRFI1 TXNRD1 HSPA5 AHNAK H1-0 GRAMD1B TM4SF1 CAVIN1 STAT3 SLC2A3 MYH9 MAP4 TPM3 TPT1 RPL3 MACF1 IQGAP1 GOLGB1 EIF3A HSPA8 DYNC1H1 THSD4 MDM2 KDM3A
ADAR KPNA4 CANX RSL1D1 BHLHE40 RPL4 NPM1 HSP90B1 DST EIF4B PDIA4 SENP6 MMP12 ETS1 AK4 SINHCAF PLEC CLTC DSPP PFKFB3 KLF6 GFPT1 BRWD3 CSDE1 DCBLD2
TLN1 RPS7 TFPI2 REL PTPRF SFTPA2 SMAD3 PHF3 CTTN ASAP2 TRIO SERINC1 ITGA2 PITPNC1 ZNF217 ZMYND8 APP EPAS1 RAB10 NCOR1 PPIA SLC25A36 OGA ANO6 SEMA4B
CALM2 RPL6 HDLBP MKI67 AHNAK2 BLTP2 AP3B1 JUN JAK1 RPL14 NAMPT STAT1 DGKD KCTD20 EEF1A1 ARHGAP5 ANXA1 ICAM1 BIRC2 EREG SRRM2 RBM39 ATM TNFRSF10B DENND5B

Decreased expression (100):
GAPDH TMSB10 PABPC1 HSP90AA1 POTEF EGR1 RPLP1 HSP90AB1 HERC4 PTMA TPI1 KTN1 RPL35A VIM PCBP2 ITPR2 RPS8 RPL37 RPS19 EIF5B RPL37A RPS21 RPL23 YWHAB ACTG1
IMMP2L EXT1 PDE10A HSPD1 CAPZA1 RPLP0 FBXO11 WDPCP RPS15 RPS10 RAB7A SEPTIN7 LDHB PTK2 CCT4 HLA-B RPL31 RPS4X LUC7L3 RPS27 TUBA1B PFN1 TAS2R14 RPL5 RPS29
ZCCHC7 ATP1B3 RPS6 MCL1 RPL9 RSF1 RPS17 ATP5F1B TOP2A PKM PTPN12 MORF4L2 RPL12 RAD51B MT2A AFF3 ARPC2 LOC102724023 RPL7A PSMA7 CBX3 POLR2A TAX1BP1 EIF4A1 PDLIM5
PTMS RBPJ KPNB1 RPL27 ZBTB20 HOMER1 RBM25 MDGA2 SLC38A2 YBX1 WWOX RPL34 FTL ATP5F1E ATXN1 EIF2AK2 HNRNPM SEC61G MYL12B WDR43 NHS TMBIM6 S100A6 USP36 BABAM2
